# TMEM120B

Organism: Homo sapiens
Source: CM4AI KOLF21J CRISPRi Gene Perturbation Atlas, Harmonizome

Up-regulated genes (255):
NANOS2 HTR3B CLEC1A SPATA3 NHSL2 CCDC81 CFAP65 PHACTR3 KCNRG WNT10B SH2D6 ENTHD1 TXNDC11 FAM171B SPATA31H1 ARHGEF15 IL15 ADAD2 CHST8 SRD5A2 FBXO11 EOMES NR4A3 C2CD4D PNLIPRP2
ASAH2 ZPBP HPGDS SPDYE4 NRXN3 SULT1C3 HP GABRD SLC25A51 SP100 KLHL33 TMEM190 AKR1B15 HRK NWD2 FBXO46 CMBL CRYBB2 MUC16 NMUR1 RGS11 P2RY13 OR7D2 CGB7 EDN2
GDPD4 MSANTD1 SERINC2 CHEK2 ATP6V1B1 SLC39A12 B4GALNT1 SERPINB8 ALG10B CSAG3 ASB9 MAPK15 CLEC9A ITGB3 XKR6 WT1 FAIM2 PHACTR2 SGPP2 CA7 PROX2 TMIE OR6J1 SCPEP1 FUT6
ZNF589 GDF6 MGP TP63 INO80C IL6 JAML ROS1 IL21R TOX4 HS3ST1 EN2 ZNF43 CITED1 FOXG1 GASK1A ASB4 MR1 CYP2C18 SGCG OSR2 ZSCAN12 PIGL NPNT DDX41
H4C14 OR56B1 HGD MS4A6A ZNF492 GJB3 CEP162 HSPB8 LHB ITIH2 PHOSPHO1 PSORS1C1 ATP1A4 OR2A25 RAD21L1 FADS6 PPBP LY6L RBP1 CX3CR1 QRFP MSH4 ITPKA AMHR2 SMIM22
DMRTC2 PPP1R3G ASXL3 HES7 AGXT2 GLYATL3 APOC4 ADGRG6 SLC32A1 STEAP4 ERICH6B GLCE SEMA3G ZEB2 SLC26A9 FER1L5 FRMD7 NCF1 GYS2 KLK15 TRPC7 LGSN GGT5 ANKK1 ZP2
CISD1 BDKRB2 HAS1 LYZ PDCD1 SMG6 RPRM H3-5 NPIPA7 LRRC3 GOLM2 USP50 CEACAM20 PLD6 FAM153A OLAH NUTM2B IFITM10 EBF2 RGS4 LRRC56 RASGRP3 METTL8 ANXA7 SLC39A7
MSH3 ARHGDIG ABCB11 IGFBP7 KLK4 TXLNB SAMD15 NPFF SNX6 DLK1 CALCOCO2 ADAP2 RAB26 FOSB ADGRB3 ATP6V0D2 RNASE6 CTRB1 LKAAEAR1 CNTNAP4 MPHOSPH9 MAGEA4 ESYT3 RHCG SLC29A4
DMRTC1B SMIM45 ERVW-1 SPAM1 CREG1 SPINK6 SVOP POSTN GRM6 CELA2A RNASE1 GCOM1 PDPR PCDHA7 TEKT5 GDF9 IL18R1 BIK STAG1 GTF3C6 BAD UBA7 F5 HPSE IL12A
ARSF KIAA0825 SERPINB3 NR1H4 MORC1 SMIM31 SLC15A5 UPK3B RRAD PSMC3IP FCHSD1 FKBP1A COL11A2 GUCD1 ADGRE3 CDH10 MBD3L3 AMDHD1 ALB DDN LGALS7B PCDHAC1 MYH6 LTB4R2 SLC22A11
DEFB108B ZBTB7C CEP295NL CFAP107 ZNF503
